Gene set: CPC013 VCAP 6H-BRD-K27630390-10.0
Species: Homo sapiens
Database: Enrichr library LINCS L1000 Chem Pert
Set type: genes differentially expressed after treatment with a drug or compound
Resource: https://clue.io/

Up-regulated or higher (15):
GNAQ, CAPRIN2, IGHM, CCHCR1, CYP39A1, CPNE1, BEX4, ATP6V1D, CACYBP, NMT1, ARHGAP28, GARRE1, DDB2, ZNF586, NOTCH1

Down-regulated or lower (24):
ADAMTS7, ARHGAP19, ATXN10, CAPN10, COCH, CTTN, DNM1L, DTNA, EP300, HAVCR1, IER3IP1, IFNA14, KCNQ2, KIF15, LARP1, MFNG, NOX4, NPY, PATJ, PLCE1, PNLIPRP2, PPP1CA, SEC23A, TBC1D1
